# ASCL2

Organism: Homo sapiens
Source: Harmonizome dataset LINCS L1000 CMAP CRISPR Knockout Consensus Signatures
Set type: gene perturbation
Association: gene-gene associations by differential expression of gene A following perturbation of gene B
Measurement: gene expression by L1000 assay

achaete-scute family bHLH transcription factor 2. This gene is a member of the basic helix-loop-helix (BHLH) family of transcription factors. It activates transcription by binding to the E box (5'-CANNTG-3'). Dimerization with other BHLH proteins is required for efficient DNA binding. Involved in the determination of the neuronal precursors in the peripheral nervous system and the central nervous system. [provided by RefSeq, Jul 2008] (NCBI Entrez Gene Database, 430)

Increased expression (249):
BAMBI, SCGB2A1, PEG3, THBS1, MFAP3L, TPD52L1, ALCAM, LCN2, TXLNA, HS2ST1, CXCL2, MUC16, WT1, EFHD1, MCTP1, CRABP1, ACTA2, RRAGD, SCGB1D2, NFAT5, DCN, ATXN1, FAM171A1, FSCN1, SLC26A2,
IFI27, CYP1B1, ICA1, QPRT, GPR137B, DEFB1, EMX2, CDH11, HEPH, CCN2, CALB1, PSTPIP2, VNN1, HERPUD1, GABRP, NCOA3, THBS2, SCGB2A2, TDO2, CD69, CCDC6, ARPP19, SLC39A8, SIRT3, ATP8A1,
GSTM3, SAMSN1, CHEK2, GARRE1, TM4SF1, SFRP4, DSP, IGFBP2, PRKACB, ZBTB10, HOMER1, IL1R1, SULF1, KLF10, CHST15, KRT23, SOX9, RPS6KA2, CLDN10, MAP2K6, SLC7A11, MLF1, RGS4, DNASE1L3, ARAP2,
ALDH5A1, KLF9, COL6A3, TLR4, DNAJC12, WASL, SNAI2, TFDP2, CXCL12, CLDN3, MAP7, HTR2B, FTH1, HSPH1, DOCK4, RIPOR2, LAPTM4B, BGN, RNF144A, TRPS1, HSD11B2, ABHD2, WIPI1, CXCL8, PAEP,
TNNT1, BCL2A1, ZEB2, SGCE, LY75, GUCY1A1, GRAMD2B, RALA, NBR1, TAC1, RCAN1, WSB2, INHBA, CLIC5, PEG10, IL17RB, IFITM1, MAP1LC3B, LIMS1, CASP7, KLHL24, HTRA1, CLU, CYBA, SYNE1,
PDE2A, GCH1, MMP19, XIC, CPA3, MDK, ST6GALNAC5, EPCAM, UBE2D1, SLC27A2, EREG, GCA, DAB2, FBLN5, PDGFRA, EDN1, CXCL13, PITX3, C1orf115, FRMD4B, SPINT2, GNG5, FOS, KCTD12, DDX11,
SLPI, GPR88, NFATC3, TOB2, C5AR1, GARS1, CXCL3, DNAJB1, PRPS2, NAV3, IDH2, DACT1, STC2, HIVEP2, CTSK, ARG1, MYB, LIMK2, DUSP2, ICAM2, VTCN1, NME5, EVI2A, RRAS2, ENPP1,
CLEC7A, IRX5, ASRGL1, PHACTR1, PDP1, BEX3, AMIGO2, MARCKSL1, ANO3, SLC1A4, CEL, SLC18A1, LCP1, SDCBP, LRIF1, PCOLCE, LMCD1, AEBP1, NCF2, CYP27B1, PAPSS2, GOT1, JUNB, MARCKS, ABHD4,
PLIN2, ZIC1, KLK6, QPCT, HOXD3, SGPP1, LY96, ELF5, ODC1, TPD52L2, PROX1, ACOX1, CHKB, NDP, SRPK2, SNX11, LRRC15, MAP3K8, DAXX, SPIN1, WARS1, FNBP1L, FOSB, CEBPG, EVI5,
TSC22D1, KLK10, SELL, PRG2, GPR183, ZNF165, KRT19, FMO1, MICAL2, GSK3B, JADE3, TSPYL4, CNOT4, DACH1, CD4, THY1, ITGAV, MAF, ISLR, PPP2R5C, RGL1, ARPP21, AP1AR, FPR1

Decreased expression (250):
MBOAT7, SFRP1, RPS4Y1, KRT13, BMP4, FIS1, CTSE, HOPX, SOX11, FABP7, CD34, PSCA, SCD5, PITX1, CD320, TNFSF10, IPO13, HPGD, NUDT9, FOXF1, EDN3, COPS7A, BEX1, FAM13A, BCHE,
KCNK3, KDM5D, C3, DNAJA3, NMU, MET, PPARG, SERPINB3, ANXA10, AKR1B10, ITGA7, CA9, GNAS, APOD, ERBB3, MAT2A, NTS, SERPINB4, FBN2, PGF, ZNF395, CEBPA, SPRR3, ALDH2, RBPMS,
LIPF, CRYBG1, LMO3, SPINK2, CA2, DES, SLC4A4, HK2, LY6D, EZR, SPARCL1, CFD, RNH1, SH3BGRL, SLC39A14, ELP1, DHRS2, VLDLR, CAPG, TMEM255A, SPINK1, ACADVL, NPEPL1, KANK1, ENO2,
ADAMTSL3, ITGA6, MAST4, P4HB, HHEX, ABCC3, SPRED2, CXADR, KIF20A, ASPH, GSTP1, DDX3Y, FOXE1, EIF1AY, PLA2G2A, STAT6, DUOX2, S100A8, EFHD2, RETREG1, CLDN1, EDRF1, NPTX2, ITGA3, OLFM4,
TKTL1, PAN2, ALDH3A1, SPINK5, CXCL14, FAM162A, FABP5, TRIM9, SDC2, EPS8, MT1M, PRDX2, RNF24, IRAK1, MPZL2, ANGPTL4, SRSF5, KCNJ15, FASN, FXYD6, RXRA, RERE, HS3ST3A1, GPC4, TNC,
CSGALNACT1, SLC6A8, SETBP1, S100A4, PBK, RGS5, PLAT, RHOA, IGSF1, IFT57, MEOX2, MALL, EGR1, LRRFIP1, OPHN1, LGALS1, PLAAT4, LAT2, ALOX12, PGC, PLOD2, SSR4, VIM, TMPRSS11E, TGFBR2,
HK1, FABP6, BCAP31, CYB5A, GPC3, FRS2, SEPTIN10, MATN2, NME4, PADI3, STC1, CNPY2, TG, PTCH1, APLP2, KCNN2, STX1A, L1CAM, SEMA6A, ELOVL2, DNMT1, SPRR1B, P3H2, BCKDHA, NMB,
RAMP3, CITED1, KRT6A, LGALS3BP, EPHX3, KIF23, STK39, SPTBN1, GYPC, HOXA5, SCD, ACTC1, PRR15L, SLC16A1, WASHC4, SNX5, MTMR11, CST4, LRIG1, RPS6KA1, TMEM51, ACTG2, HSD17B4, TLK2, DGKD,
CTSH, NETO2, PDZK1, NOL6, ICMT, SFTPD, RPL10, TFF2, SOD3, SLC25A5, GKN1, SNRNP70, PTPRE, AKR1B1, ME2, ENTREP1, PTGER3, SLC6A3, C2orf68, FSTL1, ZNF219, THPO, GUSB, CTSL, MZT2A,
MAPK10, IMPA2, PRNP, ECE1, GPX1, REG3A, ADCY6, RFX5, TLE5, CORO1A, FAAH, TREM2, REG1A, GPRC5C, ETFB, DHDDS, APMAP, SC5D, FLRT3, SLC35G2, NCK1, HMGCS1, RNF128, CYTH4, TM4SF4

Link: https://ncbi.nlm.nih.gov/gene/430
